Organism: Homo sapiens
Source: Enrichr library L1000 Kinase and GPCR Perturbations
Set type: genes differentially expressed after knockdown, knockout, mutation or overexpression of the named gene
Resource: https://clue.io/

Up-regulated or higher (300):
USP49, PTPN21, TCP10L, PI4K2A, GRIN2B, H2AC15, SIKE1, ELOVL5, TIMM50, ATG12, GNL1, MLN, RAD52, ZPR1P1, PCDHA6, PAX4, MAU2, BTRC, CSRNP2, OR2J2, MMP26, GOLGA1, LRCH3, PMCHL1, TPT1P8,
CDC16, TFIP11, PDCD1LG2, RECK, EPHA3, GTPBP1, NPFF, MASP1, SLC34A1, KIAA0087, MAP3K3, PGF, CDC42EP2, DGCR6L, LAMA4, NF1, MIER2, FAM234B, ARID5A, GNAI1, ASB1, MYCT1, FLJ20712, GPR4, OR7E24,
MLXIP, LAMB4, ZNF221, OR2F1, TBC1D2B, ARSD, TNXB, AIRE, ESRRB, RPS14, GADD45A, ATF7, ATPAF2, BTNL3, TAS2R9, GUCA1B, KIR3DL1, SPIDR, KRT19P2, ARMCX4, NIN, ZFYVE26, SLC52A1, ERICH1, POM121L2,
LOC100130741, SLC4A5, KIR2DS4, SOX1, DENND6B, GRIA1, TAAR3P, SAA3P, CMA1, NFATC4, CABP2, LPAL2, HTR7, CRYBA4, CEP250, NR2C1, ADGRB2, GPATCH3, TCL6, DESI2, NHERF4, APBB2, RFX3, GHR, AVPR2,
NDUFAF5, ZFYVE21, NOTCH4, DOCK9, ZNF343, ACE, ATXN8OS, SMAD5-AS1, MID2, GPR75, ABCC5, PVT1, PCYT1A, PIBF1, CCL27, MC3R, ASIP, FOSL2, VAMP5, CHRNG, GBX1, ZNF234, NENF, EXD3, ZNF79,
COLQ, MBL1P, DCAF17, GPR137, KCNJ14, KCNE1, KCNA10, ZNF74, ZSCAN32, GHSR, IFNW1, HUNK, KIT, ARL2BP, MIR600HG, GART, SMIM2, SYDE1, MEP1B, CDHR2, ATG4B, LIMK2, MYH13, KLHL35, GJA4,
ARHGEF15, KRT37, LPCAT3, LLPH, BNIP1, OGG1, EXOSC4, GUK1, TNR, NFKBIE, PKDREJ, FAM204A, PDGFB, ADCYAP1R1, PSPN, DCC, FGF23, SLC1A7, DOCK6, SHANK1, HCG4B, IFNA6, TMPRSS2, CHRNA4, STX6,
CROCCP3, ALX3, RIPK1, OR2B2, CACTIN, RBMS2, SCRN3, RPL35A, CSF3, CXCR6, CEP112, GHRH, GNL3LP1, ZHX3, CEP41, HOXD12, SCNN1D, PLA2R1, SLC10A2, IGSF9B, TBX1, NOTCH1, GFOD3P, AFF3, MMP27,
PSORS1C1, N4BP3, SIGLEC8, NDOR1, MAPK11, ZNF460, VRK3, CLSPN, OSBPL7, PRAMEF12, GID4, SMG6, MTNR1B, PAX3, RRH, XCR1, SQSTM1, TBXA2R, SCAND2P, MGC4859, F2RL3, KXD1, TNFAIP1, MT4, SLC25A30,
GPR32, LILRB5, LINC02249, MED31, TIAM2, POU6F1, CCDC102B, PIN1P1, NPY2R, UBXN1, TRADD, MILR1, ZKSCAN5, TNFSF12, APC2, GPR3, ZXDB, CARD10, DMWD, FASLG, TNFSF18, TACR1, WRNIP1, IL9R, RMDN3,
HRH2, SACK1E, THAP3, GYPE, FLAD1, TECTA, IQCE, MCC, NCKAP1, CAMKK2, FCN2, PML, FGFR2, TCF3, DTNB, GUCY1A2, OTOF, MAGOH2P, TBX6, DRICH1, VPS50, PDE4A, BTN2A3P, TRPC7, ADAT1,
NOVA2, CNOT2, SLC49A3, GMEB2, FKRP, INSRR, ROBO4, CYTH3, ESS2, DGCR8, CDK2, LCOR, KIF17, IGH, GAB1, NTN3, TP53AIP1, PARP3, DRD4, OXT, ZNF154, TAF6L, ARHGEF7, FRMD1, PRAMEF10

Down-regulated or lower (300):
VPS11, ZBTB14, IDH1, GABRB3, KDM4D, RRAGA, COX10, PIGC, PGM5, SMARCC1, C14orf93, CLASRP, SRPK2, CLPTM1, CENPS, MSH3, RPS6, PRSS22, CHAT, NAGLU, PODXL2, NPTX2, ATP5MC2, CADPS, OR12D2,
RAN, WDR59, OSGIN2, CLCN5, TMED10, VWA7, CNNM3, ANXA2, ATG13, NFYC, OXA1L, SHANK2, MPL, LTB4R, BRD8, RALGAPA1, SRSF1, KLHL25, SLC35H1, PABPN1, SELPLG, PGAP2, WSCD2, PABPC4, H2AX,
PHF8, TOP3A, PRKN, FOXRED2, EPHA1, DPAGT1, PLPPR2, FOXO4, CDS1, PREPL, APEX1, PCBD1, WDTC1, RPS27, PBRM1, DAG1, BMP8B, ATXN7L1, GPHN, A2M, CFL1, ZNF408, MKRN7P, ECPAS, NR6A1,
RNF113A, SCGB1D2, IMMT, PEX16, PYCR1, IPO4, RPL21, VIPAS39, TIMM8A, HROB, PPP2R3C, FUS, BCL9, MLL4, GABRG2, SPG21, UCN, RPS29, FRS3, CPSF6, TBC1D19, FGF17, CKAP5, ZNF613, BAZ1B,
LGALS1, RABGGTA, CALCB, PIWIL2, U2AF2, GMEB1, DCAF13, TEX13B, XYLB, EEF1A1, INCENP, MBTPS1, TARDBP, SPON2, TMSB10, CSF2RA, MFF, TMEM212, OARD1, TMEM109, RXYLT1, IKBKG, PLD2, NVL, TUB,
FANCC, ARR3, C1QBP, SLC35A1, PRKAR2A, RBBP9, LOC441601, GPSM3, CCNP, CLDN9, EEF2KMT, SNAP91, USO1, CASR, LY9, HCFC1, NSD1, CCT5, BICDL1, PPP2CA, FAM86B1, INPP4B, AMH, PCYT1B, DELE1,
GNAO1, HUWE1, KIAA0319, RPL41, NCBP1, RPL7A, SLCO1A2, PRDM8, FSTL4, LINC01711, NMRK2, LRAT, RAD23B, SPN, ACTG1, RPS10, CLDN14, PHF3, SNTB2, RBM25, H2AP, FAM76A, SUMO2, ASIC4, KCNA4,
RIN3, ENTPD6, UNKL, SLC38A1, SLC7A5, RPA1, ELK1, HPF1, MAPK14, SGPL1, RFC5, RPL9, RECQL5, CTNNBL1, DXO, JRK, PCDHB6, PLK4, IRF5, TIMP1, SDHA, CDKL2, LILRA5, CNNM1, RPS4X,
OCLM, HERC2P3, GRIK5, RPL34, SGF29, LOC644450, RPS18, MCM3, ADNP2, N4BP2L2-IT2, SLC25A6, CLN6, HNRNPD, MRPL46, ICMT, KDM4C, TTLL3, SIX1, RNF8, NUP88, KHDRBS1, IDUA, SYNPO2L, CCNK, SCIN,
KLK15, MDH2, AMELX, RPS27A, TRGV5, LARGE1, WAS, CILK1, DPH5, CSTF1, ASTE1, ELP1, TPT1, TIMELESS, OSM, ALLC, RGS6, PPIL6, ADAM20, NDUFA9, MADD, LILRA3, TTLL5, LOC100128640, KCNAB2,
UBE3A, TRMO, FKBP4, SCAP, ADAM22, HTR6, RBM4B, ST3GAL4, TRIAP1, JAK3, RUNX2, GAA, NNT, CAMK2N1, MRM1, HNRNPDL, DMC1, TSPAN6, MRTFA, GIPR, ENOPH1, CYLD, POU4F2, LIG3, SPTBN4,
DNAH2, ZNF556, BICRAL, GPR135, ATP13A1, TMCO1, HNRNPA1, E2F1, KLF15, RPS13, CACNA1I, PIWIL1, PRRC2C, TMF1, POLA1, YWHAQ, SAFB, SDC1, SHH, FAM86C1P, SERGEF, IRF2BP1, TAGLN, RPL22, STAG1

Set: NR2F2 knockdown 96h HEPG2
